LJP005 HT29 24H-geldanamycin-1.11
Homo sapiens, Enrichr library LINCS L1000 Chem Pert

Set type: genes differentially expressed after treatment with a drug or compound
Resource: https://clue.io/

Up-regulated or higher (134):
OBSL1, FTH1, SLC2A10, COLEC12, BTN3A2, SELENBP1, SEMA3C, CCDC28A, UFC1, GABARAPL1, GLRX, CITED2, LXN, BECN1, POFUT2, HLA-E, MXI1, HBP1, PIN4, CEACAM6, CMAHP, CDK19, ST13, PNRC1, GSDMB,
LETMD1, ALCAM, SCPEP1, SOX4, NPC2, ST6GAL1, GRAMD2B, FOXO4, RAB13, ATRX, HOOK2, BRD8, P4HA1, BEX1, ADD3, CTSA, ENPP1, ERBB4, WDTC1, ZKSCAN1, FAM117A, ERBB3, CCNG1, HSPA1A, SYNE2,
CRYAB, CCNG2, KLHL24, LUC7L3, GLUL, FXR1, KDELR1, ANXA4, BASP1, SLPI, PBXIP1, CP, STXBP1, MVP, DAPK1, BPTF, GPRC5B, BAZ2B, SESN1, ACSF2, GYG2, MYB, ZMYND8, ST6GALNAC2, TMC5,
SC5D, AOC1, H2BC5, CBLB, GULP1, TNFSF10, UGDH, LBH, TSC22D3, HSD17B11, SLC3A1, RARRES1, IRS2, FGFR2, YPEL5, DECR1, PTTG1IP, RB1CC1, PILRB, JMJD6, TPD52L1, SULT1A1, NPTX2, ERBB2, SORL1,
H2AC6, TXNIP, HSPB1, IDO1, ARMCX1, ZMYM2, TPP1, TTC3, FAM13A, TRIM2, TSPAN13, SH3BGRL, IGBP1, ARID4B, MAGED2, CDC42BPA, TOX3, RAB17, PIK3IP1, PROM1, WSB1, AFF1, N4BP2L2, RABGAP1L, CDH17,
ELANE, GPX3, DEFB1, MKRN1, PTPRK, QPRT, ATP9A, NARF, KDM3A

Down-regulated or lower (131):
ADGRE5, ADO, ATAD2, BOP1, BYSL, C1QBP, CCDC85B, CCDC86, CCN1, CCNE2, CCNF, CDC25A, CDC6, CDC7, CDCA4, CDK1, CENPU, CKLF, CTNNAL1, CTPS1, CXCL14, DCTPP1, DDX10, DDX11, DDX21,
DTL, DUSP5, DUSP6, DUSP7, EGR1, ELOVL6, EMG1, EMP1, ENDOD1, EREG, EXOSC4, EZH2, F12, FABP5, FAM216A, FEN1, FJX1, FOSL1, GATA2, GATM, GINS1, GINS2, GLRX2, GRWD1, H2AX,
HBB, HNRNPAB, IER3, IFRD2, IPO5, KLF4, KRT6B, LMNA, LOXL1, MAK16, MCAM, MCM10, MCM2, MCM3, MCM4, MCM6, MELK, MRTO4, MSH6, MYC, NDUFAF4, NME1, NOC3L, NOLC1, NOP16,
NOP56, NXT1, ODC1, P2RX5, PAK1IP1, PCNA, PHLDA1, PHLDA2, PLAT, PNO1, PNP, POLE2, POLR1G, PPAT, PPIF, PPRC1, PRIM1, PTGS2, PUM3, PUS7, RAD51, RANBP1, RFC3, RPP40, RRM2,
RRP12, RRS1, SACS, SCGB2A2, SEH1L, SERPINB5, SERPINE2, SFN, SLK, SMYD2, SNRPD1, SPINK5, SRM, TACSTD2, TFRC, TIMM8B, TIPARP, TIPIN, TLCD3A, TM4SF1, TMEM109, TMEM158, TNFRSF21, TOP2A, TYMS,
UBE2C, UPP1, VWF, WDR43, WEE1, ZWINT
